Organism: Homo sapiens
Source: CM4AI KOLF21J CRISPRi Gene Perturbation Atlas, Harmonizome

Up-regulated genes (266):
GARIN6 GRIA2 PCDHGB2 RAPSN HRH4 GOLGA8T MCCD1 MEIKIN TMCO2 KCNH3 ICAM4 OLIG1 CCDC190 DUOXA1 TMEM220 MTMR11 MEIS2 FKTN TTLL8 IDI2 WT1 AIRIM PLET1 MUSTN1 LMOD3
PLCZ1 DYNC2I1 GOLGA8R GPR75 CD52 RAPH1 PCDHGB5 SAP25 CD248 CCNP TMPRSS4 CXCR4 DCT SPHK1 TMEM98 PIK3R6 HECA CPNE5 ZNF324B ZBTB42 UBE2L5 TBX20 HMOX1 HOXC11 RHO
PLB1 CYP3A4 MS4A12 TTC39B SAE1 PRSS33 TREM2 SNX27 PTGER1 OXT CHRNG IL4I1 HSPD1 MB OCSTAMP ADAT3 CXCL3 CFP CRHBP LGALS2 AMN LRRC71 CLEC20A SAMD15 COX19
SP100 CD300LF AJM1 KRT80 FGF8 XCL1 NRAP SSTR1 KRT17 BBS5 CLDN5 CACNG3 LAMP5 SLC5A9 PTGDR TRIM5 LANCL3 FCHSD1 STX11 RPS19 RAB19 ADSS1 AMPD1 TEX48 TNFSF4
ERCC6L TBC1D3L PRR15L DTX4 USP26 MCHR2 NFILZ INHBB CSMD3 TGM3 SERTM2 ODAD1 ACMSD APOBEC1 GLYAT FUT8 KCNMB1 YJU2 KDR PDF ZBTB16 AGR2 MUCL1 MST1 ICAM2
GOLGA7B LTK CD160 PMP2 PPP3CA DUSP9 DYNC1I2 METTL25B PGGHG PLIN1 INHBC B3GNT3 SLC9C1 RNF141 ZNF892 OAS3 MYL7 PRB2 POTEF SPATS1 SMPX ACRBP SCT MAP2K2 ANXA1
BSX OR52N4 PRR18 NT5DC4 VSIG10L2 TMEM215 ESPNL AQP8 ZNF98 PRB3 PCDHB1 COTL1 KCNG2 SLC36A2 PDE7B ABCC3 COLEC10 RP1L1 DCLK3 NFATC3 TMIGD3 TAF9B CIMAP1B CHRM4 CALCRL
MYL10 AKAP3 C2orf72 KLK7 OR10R2 GPRC6A GNGT2 UNC119 NOD2 REC114 HORMAD2 GSK3A TLE6 CIST1 SAA2 S100P SFSWAP LRRC32 SORCS3 CES4A NMNAT1 STAP1 RIIAD1 ADAM2 MEOX1
FKBP15 FOXS1 GJD3 SLC38A8 MAG LRRN4 TMEM272 POMP DACT3 SYCP2 IFITM1 NAA11 RS1 SOST CACNA2D4 GCNT3 TNFSF18 DBX2 LAMP3 TAF1 MMP20 ARMH2 SPI1 OR52A5 CCL27
CSTF2T TACR2 NXPE1 RHOH SERINC5 CCDC17 ITPKA SMIM17 HPGDS PLA2G4C PAGE2B SERPIND1 TPO WFDC6 POM121L2 C1QL4 TOP6BL STYXL2 SLC9A7 PWWP3B AMZ1 EIF4E2 MAGEL2 TMIE TUBAL3
S100A1 GOLGA6L7 FCRLB IGIP AKNAD1 CCDC121 LOC124906010 IPO7 HSPB8 LIF TUBA4A C8orf48 HS3ST3B1 GIPC3 PTPRH TXLNB

Silenced gene: RIC1
